Organism: Homo sapiens
Source: Enrichr library LINCS L1000 Chem Pert
Set type: genes differentially expressed after treatment with a drug or compound
Resource: https://clue.io/

Up-regulated or higher (44):
- ABCG2 (ATP binding cassette subfamily G member 2 (JR blood group))
- ANXA1 (annexin A1)
- CAST (calpastatin)
- COL1A1 (collagen type I alpha 1 chain)
- CSTA (cystatin A)
- CXCL8 (C-X-C motif chemokine ligand 8)
- DST (dystonin)
- EMP3 (epithelial membrane protein 3 (MAM blood group))
- ENO2 (enolase 2)
- FADS1 (fatty acid desaturase 1)
- FSD1 (fibronectin type III and SPRY domain containing 1)
- GLRX (glutaredoxin)
- GNB5 (G protein subunit beta 5)
- GPNMB (glycoprotein nmb)
- HEY1 (hes related family bHLH transcription factor with YRPW motif 1)
- HSD17B11 (hydroxysteroid 17-beta dehydrogenase 11)
- IFI16 (interferon gamma inducible protein 16)
- KRT5 (keratin 5)
- MAOA (monoamine oxidase A)
- NDRG2 (NDRG family member 2)
- NTRK2 (neurotrophic receptor tyrosine kinase 2)
- NUCB2 (nucleobindin 2)
- NUPR1 (nuclear protein 1, transcriptional regulator)
- OAS1 (2'-5'-oligoadenylate synthetase 1)
- PAN2 (poly(A) specific ribonuclease subunit PAN2)
- PRKCH (protein kinase C eta)
- PRNP (prion protein (Kanno blood group))
- RARRES1 (retinoic acid receptor responder 1)
- REEP1 (receptor accessory protein 1)
- RPS11 (ribosomal protein S11)
- S100A7 (S100 calcium binding protein A7)
- S100A8 (S100 calcium binding protein A8)
- S100A9 (S100 calcium binding protein A9)
- SAT1 (spermidine/spermine N1-acetyltransferase 1)
- SFN (stratifin)
- SKAP2 (src kinase associated phosphoprotein 2)
- SPARC (secreted protein acidic and cysteine rich)
- SPRR3 (small proline rich protein 3)
- TMEM45A (transmembrane protein 45A)
- TMSB15A (thymosin beta 15A)
- TMSB15B (thymosin beta 15B)
- TNFSF10 (TNF superfamily member 10)
- UCHL1 (ubiquitin C-terminal hydrolase L1)
- VCAN (versican)

Down-regulated or lower (12):
- CXCL10 (C-X-C motif chemokine ligand 10)
- DLK1 (delta like non-canonical Notch ligand 1)
- DTL (denticleless E3 ubiquitin protein ligase adapter)
- FAS (Fas cell surface death receptor)
- FBXO21 (F-box protein 21)
- KANK1 (KN motif and ankyrin repeat domains 1)
- NET1 (neuroepithelial cell transforming 1)
- ODC1 (ornithine decarboxylase 1)
- RFTN1 (raftlin, lipid raft linker 1)
- RHOB (ras homolog family member B)
- SLBP (stem-loop histone mRNA binding protein)
- STAT3 (signal transducer and activator of transcription 3)

Gene list: LJP006 MCF7 24H-nintedanib-3.33
